Set: CRCGN011_HEPG2_24H:G08
Species: Homo sapiens
Database: Harmonizome dataset Carcinogenome Chemical Perturbation Carcinogenicity Signatures
Description: fd & c blue no. 2 20.0 um perturbation at 24 h in HEPG2 (Carcinogenome)
Set type: small molecule perturbation
Association: gene-small molecule perturbation associations by differential expression of gene following small molecule perturbation
Measurement: gene expression by L1000 assay

Increased expression (44):
NMU E2F2 INPP4B UBQLN2 SLC75A1 AMDHD2 CHMP6 CCL2 ABCC5 ANO1 NUDT9 KIF5C MAP7 HOXA10 DYNLT3 RRS1 PMM2 EPN2 TXNL4B SHB MMP2 GRB10 DIPK1A MAG DENND2D
RNF167 H2BC21 TMEM184B RFTN1 TBXA2R HOXD12 CCNF RAI14 TESK1 APLP1 GBX2 NONO NDUFA8 TRPM1 NTF3 CYCS STIP1 SLC3A1 SLC17A3

Decreased expression (30):
- ST6GALNAC2 (ST6 N-acetylgalactosaminide alpha-2,6-sialyltransferase 2)
- UGDH (UDP-glucose 6-dehydrogenase)
- PLK1 (polo like kinase 1)
- IARS2 (isoleucyl-tRNA synthetase 2, mitochondrial)
- TLCD3A (TLC domain containing 3A)
- ITFG1 (integrin alpha FG-GAP repeat containing 1)
- ADI1 (acireductone dioxygenase 1)
- GRWD1 (glutamate rich WD repeat containing 1)
- RHEB (Ras homolog, mTORC1 binding)
- NGRN (neugrin, neurite outgrowth associated)
- ARID5B (AT-rich interaction domain 5B)
- PCNA (proliferating cell nuclear antigen)
- SPAG4 (sperm associated antigen 4)
- CCNB2 (cyclin B2)
- ACAA1 (acetyl-CoA acyltransferase 1)
- HEATR1 (HEAT repeat containing 1)
- AZGP1 (alpha-2-glycoprotein 1, zinc-binding)
- SCAND1 (SCAN domain containing 1)
- PLCD1 (phospholipase C delta 1)
- LSM5 (LSM5 homolog, U6 small nuclear RNA and mRNA degradation associated)
- NRIP1 (nuclear receptor interacting protein 1)
- REEP5 (receptor accessory protein 5)
- FOS (Fos proto-oncogene, AP-1 transcription factor subunit)
- GSAP (gamma-secretase activating protein)
- PHKG2 (phosphorylase kinase catalytic subunit gamma 2)
- RSRC1 (arginine and serine rich coiled-coil 1)
- CENPC (centromere protein C)
- RBL2 (RB transcriptional corepressor like 2)
- NQO1 (NAD(P)H quinone dehydrogenase 1)
- BICRA (BRD4 interacting chromatin remodeling complex associated protein)
